# dexamethasone mus musculus gpl81 gds2266 chdir

Organism: Mus musculus
Source: Enrichr library Drug Perturbations from GEO 2014
Set type: genes differentially expressed after treatment with a drug or compound
Resource: http://www.ncbi.nlm.nih.gov/geo/

Up-regulated or higher (225):
102098_AT, Acly, Acp5, Actb, Actg1, Actr3, Aimp1, Akap12, Akr1a1, Alyref, Anapc16, Anp32b, Ap3b1, Apbb1ip, Arhgdib, Arl6ip1, Atp1a1, AV266785, Bcl2l11, Bpgm, Btf3, Calm2, Capzb, Casp2, Ccnb2,
Chchd3, Chtop, Ciao1, Cks1b, Cks2, Clk1, Cmc2, Cnbp, Copb2, Cox6c, Cox7b, Cox7c, Cyb5a, Cytip, D17H6S56E-5, Dck, Ddb1, Ddit4, Desi1, Dhrs3, Dnajc8, Dusp2, Eef1a1, Eef2, Eif3c,
Eif3m, Eipr1, Elob, Elovl5, Emb, Epb41, Epc1, Fkbp5, Frat2, Gapdh, Glrx3, Gm10845, Gm12191, Gm14438, Gm14539, Gm15421, Gm15772, Gm16409, Gm19353, Gm6793, Gnai3, Gpi1, Gsk3a, Haus3, Herpud1,
Hmgb3, Hmgn1, Hsp90aa1, Hsp90ab1, Hspa5, Hspa8, Ifi203, Ighm, Il17ra, Iqgap1, Itk, Jak1, Jtb, Kdm3a, Kif22, Laptm5, Las1l, Lmo4, LOC665506, Lta4h, Lypla2, Map1lc3b, Mapk1, Matr3, Mbtps1,
Mcm5, Mela, Mfhas1, Mki67, Mndal, Morf4l1, Morf4l2, Mxd4, Nav2, Ndufa7, Ndufs5, Ndufv1, Nfatc3, Nfkbia, Nop53, Npm1, Nsa2, Nucleolin, Oaz1-ps, Park7, Pcbp2, Pdcd4, Pgk1, Plgrkt, Pnpla2,
Pnrc2, Ppp1r21, Psma3, Psma6, Psmc6, Ptgr1, Ptma, Ptpn22, Rabac1, Rack1, Ran, Rbm3, Rhoh, Rnaset2a, Rnf4, Rp9, Rpa1, Rpa3, Rpl10, Rpl10a, Rpl19, Rpl23a, Rpl3, Rpl34, Rpl37rt,
Rpl41, Rpl7, Rpl7a, Rpl8, Rplp0, Rplp1, Rps10, Rps11, Rps12, Rps15a, Rps16-ps2, Rps17, Rps18-ps6, Rps2, Rps23, Rps24, Rps27a, Rps28, Rps3, Rps3a1, Rps4x, Rps7, Rsrp1, Satb1, Sem1,
Serinc3, Sesn1, Setd4, Sf3a2, Sh3bgrl, Slfn2, Smc4, Snhg1, Snrpe, Snrpg, Snu13, Snx3, Spata13, Sptssa, Add1, Ssr3, Ssrp1, Ssu72, Stk10, Stmn1, Taf1c, Tap2, Tax1bp1, Tbxa2r, Tcof1,
Tcrb-J, Thrap3, Thy1, Timm23, Tmed2, Tmod3, Tmsb10, Tnfaip3, Tnfaip8, Tpt1, Tram1, Trappc12, Trim25, Trpc4ap, Tuba1b, Tubb5, Txnip, Ubb, Usp34, Uvrag, Wdfy2, Xrcc6, Ywhaq, Z22552, Zfp1

Study: GDS2266
